Compound-W
Homo sapiens, Enrichr library LINCS L1000 Chem Pert Consensus Sigs

Set type: genes differentially expressed after treatment with a drug or compound
Resource: https://maayanlab.cloud/sigcom-lincs/#/Download

Up-regulated or higher (244):
ABAT, AGO3, AKAP12, AKAP8L, AKR1B10, ALDH1A1, ALDH2, ANKRD10, ANKRD11, ANO1, ANXA6, ASCL1, ATF4, ATP1B3, BAD, BEX1, BMP2, BRD2, BRD4, C1R, C1S, C2CD5, C5AR1, CA12, CARD8,
CBX5, CCDC86, CCNL1, CD14, CD163, CD200, CD40, CD79A, CEACAM7, CFI, CHI3L1, CHI3L2, CLDN7, CLEC11A, CLIC3, CLU, CNN3, CNOT4, COL1A2, CP, CSNK1A1, CTSZ, CXCL2, CYBA, CYBB,
DIRAS3, DLK1, DLX5, DNAJC7, DPP6, DRC9, EFHC1, EGR1, EIF4A1, EIF4G3, EIF5A, ESR1, ETNK1, EXOSC4, EYA2, FABP7, FAM110B, FCGRT, FIS1, FKBP11, FMOD, FOXO1, FXYD6, GABRP, GANAB,
GCH1, GLUL, GNAS, GOLGA8A, GOLM1, GPM6B, GPX3, GRB14, GRIA2, GRK2, GSDME, GULP1, GZMB, GZMH, HAPLN1, HEY2, HMGB1, HNRNPA0, ID1, ID2, ID4, IFI30, IFITM1, IFITM3, IGFBP2,
IGFBP5, INPP5F, IQGAP2, ISG15, ISLR, ITGAE, KDELR1, KDELR3, KRCC1, KRT15, KRT19, LEF1, LRBA, LRRC17, LTF, LUM, MAGED1, MAPKBP1, MATN2, MGP, MMP1, MMP16, MMP9, MRPL23, MSX1,
MYH10, MYL6B, MYO5C, NAMPT, NCAM1, NCOA1, NCOA6, NHERF1, NLGN4X, NPTN, NRN1, OBSL1, OPN3, ORM1, PAPSS1, PAX5, PBX1, PCBP2, PCDH9, PDAP1, PDE8B, PDIA3, PDP1, PENK, PER1,
PGD, PIK3R1, PLCB1, PLCL2, PLPP3, PLTP, PNN, PODXL, POSTN, POU2AF1, PRDM2, PRKCZ, PRMT1, PROM1, PRPF19, PRRX1, PTCH1, PTN, PUF60, RAB20, RAB25, RAB5IF, RAG1, RAP2A, RBP1,
RCAN1, REEP1, RESF1, RETREG1, REV3L, RFC5, RPIA, S100P, SAT1, SCD5, SCGB2A1, SCGB2A2, SDC2, SELENOP, SERPINA1, SERPINA3, SERPINA5, SERPINB9, SERPING1, SFRP1, SHTN1, SIAH2, SIDT2, SIRT3, SLC26A2,
SLC26A3, SLC39A14, SLC5A6, SLC7A7, SLPI, SMARCA1, SNX1, SORBS2, SOX11, SPP1, SRPK2, SRRM2, SRSF5, SRSF6, SRSF7, STEAP1, STON1, SULT1A1, SYCP2, SYT17, TAF15, TAPBP, TBC1D1, TCAF1, TCF4,
TMEM45A, TMOD1, TNNC1, TOP1, TRAPPC3, TRRAP, TSPAN13, UBE2S, UBL3, USP7, VAMP5, VLDLR, WBP1L, WDR45B, YES1, ZBTB38, ZC3HAV1, ZIC1, ZNHIT1

Down-regulated or lower (247):
ABCC4, ACKR3, ACSL1, ACSL4, ACTA2, ACTG2, ADAM9, ADAT1, ADGRG6, ADIRF, ADO, AGTR1, AHNAK2, AHR, AKR1C1, AKR7A2, ALCAM, ALDH8A1, AMIGO2, ANXA4, AOC1, APOD, AQP1, AQP3, ASPA,
ASS1, ATP2B1, ATP8B1, BASP1, BCAM, BCAR3, BHMT, C1D, C1GALT1, CACYBP, CASP1, CCDC85B, CCL19, CDC42EP3, CDCA4, CEMIP, CGA, CHST1, CLEC2B, COX7A2, COXFA4, CRYBG1, CX3CR1, CXCL14, CYP51A1,
CYTIP, DAAM1, DAAM2, DAB2, DEFB1, DHRS2, DHRS7, DIPK1A, DMBT1, DNM1L, DPP4, DUSP10, DUSP7, DYNLT3, EIF1AY, ENOPH1, EPB41L4B, EPHA3, EPHB2, ERBB4, ETNPPL, EVI2A, F3, FGFR3, FHOD1,
FHOD3, FOXA1, FOXF2, FSCN1, FXYD2, GALC, GAREM1, GAS6, GLA, GNA15, GPER1, GPR137B, GPX2, HDAC9, HEATR1, HMG20B, HMGCS1, HNRNPH2, HOXB6, HOXD1, HPCAL1, HS2ST1, HSD17B7, HSPA2, HSPA8,
IFRD2, IL7R, IPO13, ITM2A, KCNJ15, KCNS3, KCTD12, KDM5D, KIAA0930, KIF1A, KLK10, KLK11, KLK3, KLK6, KRT14, LCN2, LDOC1, LGALS1, LGALS3, LGR5, LIMCH1, LPAR1, LSG1, LSM5, MAL,
MAMLD1, MAP7, MCAM, MCTP2, MFSD12, MGLL, MID1IP1, MN1, MOBP, MRPS16, MTMR2, MYCN, MYH11, MYLK, NDNF, NDRG1, NEFH, NKX3-1, NMU, NOTCH2NLA, NOX1, NPAS2, NPR1, NR3C1, NRIP3,
NTS, ODAM, OSBPL3, PDZD8, PFDN4, PGK1, PHLDA2, PIEZO2, PIR, PKM, PLAC8, PLAT, PLAU, PLS3, PPP1R13B, PRDX4, PRKD3, PRPF4, PRPS2, PTGER4, PTHLH, QDPR, RAB32, RAB3B, RAPGEF5,
RASIP1, RBM3, RBPMS, RCAN2, REST, RHOBTB1, RPA3, RPL36, RPS25, RPS27L, RPS4Y1, RPS6KA2, RPS6KA3, RUNX3, S100A2, SAMSN1, SC5D, SDCBP, SFTPC, SFXN3, SGK1, SHB, SIX2, SKAP2, SLC12A2,
SLC22A3, SLC27A2, SLC34A2, SLC37A4, SLC39A8, SLC3A1, SLC4A7, SLC6A3, SLC6A8, SLCO3A1, SLCO4C1, SNAI2, SNAP25, SNRPG, SNX10, SOAT1, SPATA20, SPATS2L, SPINK2, SPON2, SQSTM1, SRGN, SST, ST18, STK17A,
SUMO3, SUPV3L1, SYNJ2, TCEAL4, TGFBI, TGFBR3, THBS1, TKTL1, TNC, TOX3, TRIM29, TUFT1, TXN, TYRP1, WDR47, WFDC1, XPO7, ZDHHC4, ZEB2, ZNF12, ZNF217, ZNF586
